Organism: Homo sapiens
Source: Harmonizome dataset Tahoe Therapeutics Tahoe 100M Perturbation Atlas
Set type: drug perturbation
Association: gene-drug perturbation associations by differential expression of gene following drug perturbation
Measurement: gene expression by RNA-seq

Increased expression (100):
CEMIP, VMP1, CDK12, CLTC, LPP, RPS6KA3, CEP250, ITCH, NRIP1, NCOA3, TRIO, EGFR, SRCIN1, GBE1, ABCC3, CATSPERB, TBL1XR1, ASPH, MCL1, THSD4, EXT1, FNDC3A, GSK3B, ATP2B1, DTNA,
PTK2, RAB7A, PLEC, ITGA3, ADARB1, MSI2, AGAP1, YAP1, LUC7L3, EGLN3, INHBA, PPP6R3, HNRNPC, CREB5, MYO1D, STAT1, SAMD4A, DENND1A, FAM219A, VCP, INTS6, KMT2C, TNFAIP3, UBE2E2, KIF1A,
SP100, USO1, CTNNA1, NCOA6, STRN3, RAB22A, ST3GAL1, MYO5B, CD44, TOM1L1, ZFAND3, PATJ, ARIH1, FAM168A, PARP14, HSPA8, RCOR1, SPTAN1, NEDD4L, ACSS2, SAMD5, GRB10, KCNMA1, TRPC4AP, ASCC3,
GULP1, TMTC2, MIPOL1, ZC3H11A, ASAP1, PRRC2B, UNC13B, CYFIP1, VEGFA, RABGAP1, MTSS1, SBF2, PRKCA, ATXN1, LHFPL2, ZSWIM6, LRBA, KIAA1217, RIMS2, KDM2A, CNOT1, YWHAZ, SMG1, RABGEF1, CXCL8

Decreased expression (100):
RPL19, FTH1, RPL23, PTMA, HSPA5, GAPDH, GRB7, HSP90AA1, ZMYND8, YWHAB, NUCKS1, ZFP36L1, RNF19A, RPS8, CCNI, TPT1, NCOA7, TMSB10, YPEL2, RPS3, CALM1, WSB1, RPS6, ACTG1, RAD21,
MT2A, RPL35A, CALM2, SCD, AHNAK, RPS19, PPDPF, RPL12, MYL12B, TAX1BP1, TMEM123, NAMPT, ARL6IP1, RPLP0, ANKRD36C, DEK, ERBB2, SEPTIN7, UGCG, MIEN1, MDM2, GNAS, RPLP2, S100A9, MYL12A,
HSP90B1, UQCRB, HIF1A, TMSB4X, S100A8, CHCHD2, ACSL3, RPLP1, TOP2A, PFDN4, HMGB1, PRR11, EIF1, DDX5, SERF2, ARHGAP29, ZNF217, NIPSNAP2, RPL34, CNRIP1, TXNRD1, RPL26, SMC4, CENPF, COXFA4,
RRBP1, RPS27A, GDPD1, H1-0, TMC5, YBX1, MARCKS, PERP, TPI1, RPL31, PRPF40A, DYNLRB1, BCAS1, PARP1, RPS12, VIM, RPL35, RPL8, TUBB, STK17A, RPS29, SMIM14, DUSP4, RPS27, YBX3

Gene list: c-Kit-IN-1_BT-474
c-Kit-IN-1 perturbation in BT-474 cell line (Tahoe Therapeutics)
